Organism: Homo sapiens
Source: Enrichr library LINCS L1000 Chem Pert Consensus Sigs
Set type: genes differentially expressed after treatment with a drug or compound
Resource: https://maayanlab.cloud/sigcom-lincs/#/Download

Up-regulated or higher (248):
S100A9 CUTA TREM1 MAOB CCL18 MB SLC16A6 MYB CST7 PHLDA1 STAT1 S100A8 OXR1 SELENBP1 ADO EDEM1 GTF2IRD1 TNS1 KLK6 ZNF185 BACE2 MS4A1 SEMA3C STEAP3 BCAT1
SSBP2 TWIST1 MMP10 FDPS CRISP3 RUNX1 EBP RGS1 CEACAM6 HILPDA ACLY SLC4A1 BCL6 CANX BAMBI RFC2 KRT19 CD14 DACH1 SNX7 ARL8B TGM2 UBE2J1 SCCPDH CEACAM1
MNDA SERPINB2 WIPI1 NOSIP KLF7 SLC6A8 FBP1 GNAI1 FDFT1 DNAJB6 NEBL CXCR4 CAST AVL9 DCXR TTN PROX1 TGM1 IFI27 PI3 PPOX ELANE ACAT2 PARD3 PLAG1
LAPTM5 GAS1 MGP NFKBIA MXI1 CXCL2 IFIH1 MAL SNAP25 LPIN1 PGD ZDHHC13 PRKCH MAN1A1 TMPRSS2 RIMBP2 FGFR4 PFKFB3 CD164 PITPNC1 IDI1 KLK13 FADS1 RAB31 CUX1
CCNB1IP1 INSIG1 CCDC92 CHEK2 EIF4EBP1 C1QB TNNC2 B3GNT2 HBD FHOD3 PDE4B SQLE VSNL1 CCT2 DDIT4 GRB7 SH3BGRL AHSP S100A12 RGCC IMPDH2 FKBP14 KCNN4 SAP30 CXCL10
DUSP22 RAB17 EREG ELAVL4 NSDHL TMPRSS11D DHCR7 ADGRG2 C5AR1 BAG3 PPARG RAPGEF5 SCEL IL2RB RHCG DNAJC6 GABRE ERO1A DLK1 SRGN CD163 SCD EGFL6 NPRL2 ADGRG1
RTN2 CRNN KRT23 TCFL5 IL1RN UTP14A DEPP1 SELENOP HNRNPF C1QA DPEP1 ST13 UBE2G1 ARPC1B PRAME NUPR1 INHBB SREBF1 MALL PRPF8 POPDC3 HMGN5 KRT7 ACOX2 SPRY2
BPHL SERPINB1 TLR2 MPO TM4SF1 PHYH SERPINF1 COXFA4L2 AVIL PLS1 ETHE1 CCL4 CYB5A EPYC SFTPD GLUL GNPDA1 LAMP3 PDLIM3 AK4 CARHSP1 SLN SERPINB6 TUT4 CD9
PRUNE2 ANKRD46 GSAP BLVRB CEACAM5 CITED2 KLK10 DNAJB9 WFS1 SPRR3 SCG2 BHLHE41 TKT ANG IGFBP2 BCL2A1 PPP1R3C FCN3 HGF ACTA2 PRMT1 TDO2 LAMA3 LYST SERPINI1
PDLIM1 RRAGD CTTN ATXN1 AZU1 BNC2 FLOT1 CYP4B1 CDKN2A MMP7 SOX11 MCOLN1 BBOX1 BEX4 SHMT1 WASHC5 EDAR GRN RET DHCR24 CHGB LCP1 SLC39A8

Down-regulated or lower (247):
AOC1, NTS, ADGRE2, CHRDL1, SALL1, UBA1, CCN2, PRKAR2B, ABCC5, UCP2, BZW2, IGHMBP2, VTCN1, TCTN3, MRPS2, FOXF2, GAS6, KRT14, LSM6, DHRS2, NUSAP1, SPINK4, FAM162A, SLC26A2, TIAM1,
AKR1C1, PPIC, SIDT2, KDM5A, PLPP1, FXYD6, SNRPG, SDC1, NPTN, ANAPC2, GTF2H5, MYCBP, PCK2, OXCT1, CCN1, CPS1, CYP24A1, CKLF, COMMD8, VNN1, IGFBP1, DSG1, LANCL1, GNG10, AMIGO2,
HSD17B11, JCHAIN, JAG1, SMURF2, REG1A, CCNF, NOTCH2NLA, TNFRSF10B, NDUFS4, CARMIL1, FOXF1, UGCG, CCN3, DPT, KRT17, PDIA4, S100A10, VAMP8, GPRC5B, SERPINB5, LAMC1, ATP1A2, SFN, UBE3C, ZBTB20,
YWHAB, NUTF2, ATP1B3, FRZB, SORD, ATP5MG, PLAT, PYCARD, SUV39H1, MAPKAPK2, FLG, TMEM100, XPNPEP1, HAT1, HOMER2, MATN2, TWF1, NDN, MSMB, ITGB1BP1, DSE, P2RY14, COL1A2, CALML5, NCAM1,
CPVL, NDUFB6, IQGAP2, NFATC1, NAT1, PSIP1, TIMM8B, CP, SPOCK1, COL6A1, ATG3, MRPL9, ZFP36L1, TM9SF3, FCGBP, PAQR3, F3, MUC5AC, IGFBP5, GPR17, DCT, SCUBE2, NID2, GPM6B, DENND5A,
AKAP8L, PERP, ATP2B1, ACD, ACOT9, DEGS1, TOX, DNAJC15, RXRA, THYN1, PLCB3, RPS27L, HNRNPL, CYBA, EXT1, KRT81, SCG5, TSPAN13, RFC5, ITGA8, CHMP3, CAB39, SLC2A6, SDC3, UGT2B28,
PPIB, NUDT9, SFRP1, GNA11, CD40, MT1M, CTSC, ADCY7, PTPRD, SDC2, RFTN1, ATP2A3, MITF, S100A2, DSP, SEC16A, LBP, SPP1, CST3, NMU, MLLT11, COXFA4, PDGFC, NPY1R, NOTCH1,
SERPINE2, ITGAV, CHPT1, PLXNB2, KCNJ16, SSX1, C3, PLA2G2A, CPB1, MAPKAPK5, AKR1C3, MMP1, LAMB1, EXOSC2, EPCAM, IER5, BRD3OS, HOXC10, NSMF, PLPPR1, UQCRQ, MAP3K5, CCDC86, ABL1, APOD,
TFF1, EI24, MOCOS, NDUFC1, PYGL, CCND2, RHOB, PRKCB, RPA2, TCF4, E2F2, TUFT1, PKP1, SPDEF, LGR4, NKX2-2, LAMP5, CYP1B1, ITM2C, CTNNB1, LYN, MARCKS, PSMD4, SI, MT1E,
HNRNPH3, WIPF2, ID1, DLGAP4, NR3C1, HOXC6, MT1X, TYRP1, ST3GAL5, COL6A2, MXRA5, ACO1, RRBP1, POP5, FBN1, CRLF1, PTX3, INTS3, FBLN2, DLC1, NOTCH2, AXL

Gene set: Foropafant
